Set: CPC006 A375 6H-BRD-K26664453-10.0
Species: Homo sapiens
Database: Enrichr library LINCS L1000 Chem Pert
Set type: genes differentially expressed after treatment with a drug or compound
Resource: https://clue.io/

Up-regulated or higher (29):
- ADH5 (alcohol dehydrogenase 5 (class III), chi polypeptide)
- AGL (amylo-alpha-1,6-glucosidase and 4-alpha-glucanotransferase)
- AKT1 (AKT serine/threonine kinase 1)
- ALDH1A3 (aldehyde dehydrogenase 1 family member A3)
- AMACR (alpha-methylacyl-CoA racemase)
- APPBP2 (amyloid beta precursor protein binding protein 2)
- AQP1 (aquaporin 1 (Colton blood group))
- ARHGAP19 (Rho GTPase activating protein 19)
- ARHGAP33 (Rho GTPase activating protein 33)
- ASCL3 (achaete-scute family bHLH transcription factor 3)
- ATF2 (activating transcription factor 2)
- BHLHE40 (basic helix-loop-helix family member e40)
- BMP3 (bone morphogenetic protein 3)
- CCNH (cyclin H)
- CDKN2D (cyclin dependent kinase inhibitor 2D)
- CEP72 (centrosomal protein 72)
- EBP (EBP cholestenol delta-isomerase)
- EDA (ectodysplasin A)
- EPHA3 (EPH receptor A3)
- HACD3 (3-hydroxyacyl-CoA dehydratase 3)
- HBB (hemoglobin subunit beta)
- HFE (homeostatic iron regulator)
- IFNA14 (interferon alpha 14)
- INHBE (inhibin subunit beta E)
- NRF1 (nuclear respiratory factor 1)
- PSMA7 (proteasome 20S subunit alpha 7)
- SHB (SH2 domain containing adaptor protein B)
- STX1A (syntaxin 1A)
- SYNE2 (spectrin repeat containing nuclear envelope protein 2)

Down-regulated or lower (8):
- ANKRD36BP2 (ankyrin repeat domain 36B pseudogene 2)
- HLA-DMA (major histocompatibility complex, class II, DM alpha)
- MSH6 (mutS homolog 6)
- PARM1 (prostate androgen-regulated mucin-like protein 1)
- POP4 (POP4 ribonuclease P/MRP subunit)
- PTPN21 (protein tyrosine phosphatase non-receptor type 21)
- SMNDC1 (survival motor neuron domain containing 1)
- ZNF586 (zinc finger protein 586)
